Organism: Homo sapiens
Source: Enrichr library RNAseq Automatic GEO Signatures Human
Set type: genes differentially expressed between conditions of a GEO RNA-seq study

Up-regulated or higher (250):
RP11-101E5.7, CSPG4, CALM2, PTGER1, ESYT2, H2AC18, GOLGA6L9, TAS1R3, LIPT2, AC002310.11, CNKSR1, FSD1, TMEM129, PHKB, ZNF23, AL513122.1, HABP4, STX1B, SPTLC3, DDX20, RP11-1212A22.4, AC074141.1, LRRCC1, SPDYE17, BACH1,
TTL, AUNIP, HDAC5, H2AZ2, KATNA1, VPS13A, BCAS3, UBE2F-SCLY, RARG, SPON1, CREB3L4, MDM4, POLA1, MAP2, EGFR, ZSCAN16, SAMHD1, CENPH, HMGB1P3, POU2F1, RP11-762I7.5, NUDCD3, MORN3, AC112229.1, NSUN5P1,
IMPDH2, CLCN5, OTUD4, HINT2, NBPF2P, RP11-574F21.3, RCAN3, BICRAL, FAM228B, BACE1, SPIN1, BRME1, ACAT1, ADAMTSL4, KLHL24, CENPF, RP11-819M15.2, ZBTB20, GEM, HGH1, NOM1, EPHA5, PAN2, FLACC1, PPP3CB,
THBS3, OXCT1, ZNF621, LY6G5C, JMY, PIWIL4, PLCD3, RBM6, EEF1B2P3, CFAP97, IPO8, ZBTB47, SFXN3, TNFSF12, AMDHD2, TBC1D5, ZCCHC2, SLC2A3P1, TRMT11, SRD5A1, FAM89B, KCNQ5, NREP, GBA1LP, DIAPH2,
ZDHHC2, TLN2, RP11-411B6.6, PLCD1, UIMC1, B3GAT2, RP11-159D12.5, UBE2G2, TOMM34, SOX12, LRRC57, ACACA, KIF14, AHRR, SCN9A, KLF11, ASAP3, PHLDB2, MYEF2, KNL1, MLLT6, ZNF852, PCMTD1, C1orf21, JADE2,
FLOT1, ADRA1B, USP13, CTD-2574D22.6, ZNF397, CH507-9B2.4, DDAH1, ACP7, RP11-603J24.9, IQGAP3, AMY2B, RPL7P1, LHX4, CALCOCO1, KIF20B, CPNE7, LTBP2, RP11-717K11.2, PCCA, CDCA7L, CILK1, TK2, PFN1P6, RP11-124L9.2, TRAPPC9,
UBN2, ZBTB42, CEP152, NTRK3, ZMYND11, SYT11, ASPM, PPM1M, CTD-3074O7.11, ANKRD36C, HMGB1P5, ALDH7A1, SMC3, SARM1, FKBP3, RP11-927P21.5, SPTLC2, PAPSS1, FAM149B1, FYCO1, PRIMPOL, SETD6, SRP9P1, PLGLB1, AC007192.4,
CCDC14, EXT1, HNRNPA1L3, HIRIP3, RPIA, YWHAH, AC011290.5, KIFC2, NCAPG2, ZNF48, SHLD2P1, RPL36A, MTCL2, MAGI2, MAMLD1, ACBD6, FBXL20, SLC7A6, PDP1, OSGEP, ADSS1, MGLL, PMS1, SACS, MC1R,
TOP6BL, ARPP21, CH507-9B2.9, ZC2HC1C, TMTC4, STAT5A, BICD1, BLOC1S1, RP11-355O1.7, ACY1, AGO2, CPAP, AKT3, RAPGEF1, CCDC112, TNPO2, RSRC2, KYAT1, CTD-2192J16.17, PANK1, PRR3, ATR, LARS1, ACTR1B, TNIK,
NT5C3A, CFDP1, TARBP1, FAM120C, POU5F2, LPP, LIX1L, PNISR, SUPT16H, ICA1L, TNFSF4, ZBTB37, CHML, RP11-274B21.1, PTPN21, CAMK2B, FGF13, NTM, PDCD4, TCEAL4, IKZF4, CCDC158, RPL7P9, PDS5A, RAC3

Down-regulated or lower (250):
GASK1B, GPRC5B, ATP2C1, FURIN, GET4, PIM1, LRRN3, TFRC, CHI3L2, PPP4C, ACOT1, RIMS3, ABTB2, MCRIP1, OLAH, NDUFC2-KCTD14, AP000295.9, FTL, COL3A1, MTMR2, CD82, GJA5, FAM53C, SNCG, SYS1,
TNFSF9, IL20RB, LGMN, PSD, AGPAT2, ID3, RP11-206L10.8, SLC16A3, GALNT2, PANX2, DDR1, SLC39A14, ZNF560, B4GALT1, SEC11C, LCP1, ATOH8, KDELR1, KCTD16, CBR1, SRA1, RP11-424C20.2, TBX15, PCBP3, EPHA7,
P3H1, NQO1, SCN2A, AL034550.1, TSC22D4, STC2, VGLL4, CARS1, PLAAT4, PTPRN2, ZNHIT1, SLC29A4, STAG3L2, RP11-468E2.2, ALDOC, CD40, SYTL3, HFE, SELENOM, RHOBTB3, FOXP4, PLOD2, NUPR1, POLR2C, AKT1S1,
NDUFB8, SPACDR, PPP1R16B, PDRG1, RPS28, HNMT, STON1, TMEM263, DIO2, ITM2C, CCL20, LUM, A4GALT, CASP10, APOD, SRRM3, SERPINH1, ATP2A3, CHPF2, MYDGF, CTC-454I21.3, MAPK7, PRR13, POC1B-GALNT4, MAX,
H2BC8, POFUT2, PLPP1, DENND5B, STXBP2, ZNF207, B4GALT7, PLBD1, RPS19BP1, MAP2K2, UPRT, TCAF2, FTH1, TMEM106A, IGFBP4, MLLT1, BNIP3, ULBP2, IKBIP, SDF2L1, CLEC3B, CASTOR2, ZNF506, SEC13, RP11-163E9.2,
HMGN2P46, H2BC5, CRYBG2, SDHAF2, FAM162A, SMAP1, C3AR1, SCAMP4, MAGED4B, PFKFB4, TSPAN13, CLEC12B, GTF2F1, U2AF2, ERG, CH25H, CDKN1A, PDE4C, GOSR2, RALA, LVRN, H2BC12, AADACP1, GPX3, GNB2,
DNAJC12, COTL1, TNPO3, ECM2, ADD3, CHAC1, SLC44A1, BRPF3, SLC43A2, TNFRSF10D, SIRT6, GBP2, EGLN3, TSKU, ZNF787, MGAM, RHCE, GNA14, TNFSF10, SERPINA3, BASP1, AKR1B10, TBX3, AIP, RP1-34B20.21,
RABAC1, MIF, C4B, MSC, BHLHE40, GDF15, MVD, KCNC3, POLR2E, CDC34, H4C8, MBOAT7, LAMP3, PTGFRN, ZSWIM5, TNFAIP6, XXBAC-BPG246D15.9, TRIM38, ZNF432, ALDOA, GMPPA, H2AC6, RAB43, RP11-38C17.1, CLN5,
PHOSPHO1, TMEM184B, CLPTM1, AL513122.2, CSNK1D, G6PD, FRMD8, TLR3, H2AC19, GPRC5A, HM13, DIPK1B, SLC31A1, SOD3, ABCB9, RASD1, TLE3, ARHGAP6, HAMP, SMIM11, DDIT4, H2BP2, UNC119, ACER2, GBP1,
SERTAD1, NDUFC2, CBX4, MOGS, SAT1, PLOD1, LRRC17, H2BC4, PCSK5, TTC12, MAGED2, CH17-472G23.2, MMRN2, ADRM1, TMED3, FO538757.1, CPEB4, FER1L6, H2BC21, EFCAB12, TRIM17, DPCD, PSENEN, SCRG1, GRK3

Set: Genetically Pim-1 Oncogenicity C-Kit GSE124590 1
Study: GSE124590
